# GPR83 knockdown 96h HEPG2

Organism: Homo sapiens
Source: Enrichr library L1000 Kinase and GPCR Perturbations
Set type: genes differentially expressed after knockdown, knockout, mutation or overexpression of the named gene
Resource: https://clue.io/

Up-regulated or higher (300):
CDK5R2, NBR2, HGD, LGSN, CEBPD, POU3F3, PDLIM5, TRIM8, ZMAT5, NFATC1, BBX, CBX6, ABCC10, NDST1, HOXB3, MCM4, SLC38A3, TPD52L2, FSCN1, GRP, BRDT, PRM2, ARHGEF11, BCL9, TNFRSF9,
MKRN3, STRADA, ARL5A, NOTCH2, GPT, SMAD4, IGF1R, TMCO6, KSR1, GADD45GIP1, FBXO46, CCDC40, IZUMO4, ETV1, HEATR6, HTN3, HSF2, TNS1, STX11, BCL2, ZNF669, SIGLEC8, TYK2, ATF5, DEFB126,
FLT3, CNOT8, ARHGEF40, NLGN4X, FOXD2, MRPS11, STMN1, DYM, CLINT1, SYBU, WSCD2, IRX5, MCPH1, RGS20, ABHD6, GTF3C1, NDUFS8, ADRA1D, CALML5, ZBTB20, CDC37, AP4S1, NRF1, ELP6, RPS23,
AUP1, POLD1, CUL9, CXCL9, TBC1D19, ZC3H14, PLEKHS1, CYP4F8, ARRB1, CRY2, DDN, SERBP1, FASTKD4, CRAT, KLHL18, EPB41L5, CLSTN2, PTBP1, RLBP1, RCE1, APC2, EDDM3A, LY6G6E, ERO1A, PISD,
TSHZ2, QPCTL, MEPCE, MAP2, MX2, TOX4, ALB, IL2RA, KDM3B, CCT6B, TFCP2, NUP188, PCGF2, RANBP17, H3C3, GCGR, ZEB2, GART, IQSEC3, HUWE1, CACNA1B, MMACHC, CUX2, G3BP1, NDST2,
MRPS12, FBL, ALPG, P4HB, ABCD3, UCHL5, RPGR, OSM, SPTSSA, CHAT, FOXK2, SPTBN5, CACTIN, ACTL7B, LOC100508797, GTF3C5, ID2B, NUP160, RRP8, FTSJ3, SNRK, REV1, CFD, FABP2, SFI1,
NAV3, ZNF460, SH3BP4, TUBA1B, EVI5, SYN1, FARS2, RNASE2, TM7SF2, OLAH, NDUFAF5, EXTL2, PKN2, LINC03124, MYH15, LYST, NAA35, PMVK, PRMT2IP, SUGP1, CDK5RAP3, USP14, SPATA31C2, EPPIN, MST1L,
GCKR, SCRIB, PLCB1, STX2, ADAM7, FAM32A, CD209, AKAP13, RIN3, CA6, TAF7L, CYP2C18, FBXO40, TMX2, ZNF236, LTB4R, CANT1, ZFAND6, EMSY, ERH, ZNF672, LCT, PAPOLA, CPLANE2, FBXO41,
ACOT9, CSTF2T, ASIC2, GAPDHS, ZNRF4, ARFRP1, CEP131, SLC12A6, ARF3, NEIL3, ZNF205-AS1, PDE8A, ALPI, RPAIN, CBX8, SECISBP2L, KPLCE, ZNF224, KLHL12, DLL3, PMAIP1, C11orf71, GABRR2, COASY, TOX,
IL36R, ANAPC2, SPOCK2, PSMC1, SEPTIN2, URB1, CACNG3, PRB4, WNT3, HSD3B1, KRT36, RUVBL1, MTNR1B, BRAP, OLIG2, HBQ1, NAALADL1, SERP1, KIF25, SNIP1, TMA16, MRPL39, TET3, BAHCC1, CUL2,
SKIC3, ZNF211, QSER1, NSD1, LSAMP, CATSPERZ, MRPL4, ANGEL1, GFRA2, LENEP, DYNC1I2, PES1, POU4F2, RPP30, ZNF609, C1QL1, FAM182B, RIGI, NDUFV1, FLT3LG, COX11, LOC79999, NUP214, SPSB3, MUC7,
CEP152, PHLPP2, CD160, SIX2, LMX1B, REPS1, MGRN1, PKNOX1, FCGR2A, SPIDR, EIF3M, SLC15A1, DLX4, MDM2, OTOF, BAGE, PPP2R5D, ADAM22, MAP2K3, TIMM17A, AQP6, SHCBP1L, INSL3, SREK1IP1, HELZ

Down-regulated or lower (300):
COX8A, FPR1, TPP1, FGF3, CPNE6, EIF4H, TM2D1, S100A13, SCAP, YARS2, AFF2, NDUFB4, RDH16, TRPM3, DGKZ, HERC3, NFRKB, TRAPPC9, RPL21, LXN, ABCB6, ATG10, BRINP2, GRN, TMEM43,
PSG1, C5AR1, HSPA8, CEMIP2, MPST, DCAF16, GRM1, P2RX2, HUNK, CTNNA3, OCLM, SLC1A5, SMAD5, GRM8, MLH1, SLCO4A1, DSTNP2, TUBA8, DLEC1, PPFIA2, SAT1, PCYT1B, RPS20, IGSF1, TP53TG1,
HLA-DOB, SNN, TEX10, CAMK2B, NXPE4, ACP2, NYX, MAS1, CTSD, KCNA3, SEPTIN4, CAPN10, YIF1B, ZNF263, WNT2B, MUC2, FAM131A, TPPP, NINJ1, TRIP11, ZNF536, ACVR2A, TRIM68, DPP4, PTEN,
KRT9, SNHG32, TACR1, RAB33B, RPL18, MCCC1, TCL6, ARMC8, PIGT, MKRN7P, TAAR3P, ZNF385D, EIF2AK2, NFATC2IP, RAB26, FAM66D, BBC3, OR10C1, PRKX, ELP1, GJD2, PLOD3, OR7A5, KCNA5, ZNF273,
CETN1, TYW2, PCNX2, MAP7, LTBP2, EEF1G, ELF4, SPATA2, FZD9, ADAMTS8, FOXN3-AS2, SNTA1, KAT6B, POLR1D, OR7E47P, MAG, PTPN1, ALG12, UBE2A, LOC100506571, DPH2, TNK2, PDCL, PRPH2, PRY,
TEAD3, IHH, KRT23, SYN3, RRM1, RACGAP1, RUNDC3B, GYS1, NOX1, LMO1, OR10H1, HAP1, SCAND2P, UAP1L1, GSN-AS1, SLC6A2, SCAF11, NTAN1, SQSTM1, MYL11, EFHC2, BMP10, ZNF507, ATP1A2, BRF1,
PLCB4, ADAMDEC1, REG1CP, SIRPB1, CHRNG, TMC7, FGF23, PLA2G10, RGS7, HEXA, GLP2R, STARD8, SEC14L5, DLGAP2, BAD, PXDN, DNAI2, ALK, WNT5A, LOC282997, GLP1R, MAFG, CAMTA1, PKP3, LOC79015,
TRPV5, KRT84, LARP4B, CREB3, HGH1, LILRA6, KHDRBS2, IER3, ZNF350, SLC18A1, NUDT7, MYH4, RPS29, CNPY4, RPS12, EPHA3, KCTD9, MBOAT2, SCIN, BET1L, NSMAF, TMEM109, TMT1A, GATA1, CBL,
CEMIP, LALBA, GARS1, TNS4, SHC3, HTR1E, ZNF586, SLC19A1, OR1A1, BRCC3, CCN2, CDKN2A-AS1, ELAVL3, CFAP74, FCAR, PDIA6, SUZ12P1, PRDM5, RNF128, H4C1, SDC2, OR5I1, MELTF, GLRA2, PRAMEF10,
DOCK5, ANKS1B, TMEM63A, ZNF467, KIR2DL5A, DNAAF1, ZNF223, LGI1, CNGB1, PRCP, GPR12, GPSM2, DNALI1, TPSAB1, INPP1, EIF5, GPR3, INHBA, MAP1LC3B, ASMT, GP1BB, SEMA6D, ATP6V1F, FAAH, LOC100288594,
FER1L4, LTBR, SAMD4A, ABCF3, LINC02249, TSR2, DRC4, PLIN2, URGCP, KCNJ6, MTO1, RPUSD2, OR7C1, FGF16, XPNPEP3, TMEM144, DNM2, TRIM52, GPR52, GRIN2B, MDH2, LINC00474, KCNA2, SLC5A7, MAN1B1,
H2BC13, RTCA, GABRA6, ZNF235, TLL2, CCDC28A, MYH14, STK38, GNAS, ZNF280A, ENG, GYS2, GCM1, SHFL, KCTD17, WDR13, RRP9, GPR176, OR7E19P, ANKH, SCN1B, SLC17A1, AP5Z1, TBX4, DAO
